Organism: Homo sapiens
Source: Enrichr library LINCS L1000 Chem Pert
Set type: genes differentially expressed after treatment with a drug or compound
Resource: https://clue.io/

Up-regulated or higher (66):
AASS, AK2, ALDH7A1, AP2S1, APOE, APOOL, ARID5B, ARL8B, ARMC1, ATG9A, BTF3P11, C11orf71, CACNG4, CACNG5, CAPN10, CCDC59, CCHCR1, CCND2, CDH6, CEP72, CPOX, CREB3L1, CRYGC, DNAJB4, DUSP5,
EPHX2, FBXL12, GPR22, HLF, HLTF, HNF4G, HSPA14, IPO9, JPT2, KLHL35, MTERF3, NPHP4, NPR2, PGAM1, POLR1HASP, PRCP, PTK2B, RAD50, RPS6KB1, SMNDC1, SOX11, TAF1A, TBC1D1, TMEM97, TOR1AIP1,
TSKU, UBE2C, UBQLN2, ZKSCAN5, ZNF839, ZNF84, ZNF93, ZNHIT1, ZNRF4, ZP2, ZPBP, ZRSR2, ZSCAN12, ZSCAN16, ZYX, ZZEF1

Down-regulated or lower (55):
BBIP1, GZMK, CST6, ACAA1, TP53BP1, HFE, ZNF274, CACNB1, STAT5B, BHLHE40, GYG2, VPS28, GPRASP3, CCNC, ZNF148, HDLBP, GNAT1, ANKRD12, BABAM2, HHEX, DDX3X, CLINT1, RUVBL1, CD68, ALDOB,
HSD17B12, GPATCH3, CHML, ASB1, EGFR, COL18A1, BEX4, MAPKAPK2, CCND3, CYB5B, TSR3, KNG1, DYNLL1, CD81, PPP2R5D, HROB, IFNA14, DCAF7, NUS1P3, PCM1, CREBBP, RECK, RITA1, DNAJB1, ACSBG1,
CYP2A7, AAGAB, SQSTM1, DAB1, CD46

Gene set: CPC001 PC3 6H-ryuvidine-10.0
